GPATCH11
Homo sapiens, Harmonizome dataset CM4AI KOLF21J CRISPRi Gene Perturbation Atlas

G patch domain containing 11.  (NCBI Entrez Gene Database, 253635)

Set type: gene perturbation
Association: gene-gene perturbation associations by differential expression of gene A following perturbation of gene B
Measurement: gene expression by RNA-seq

Increased expression (260):
NPAP1 OR2A42 PKP1 TNFSF15 SKOR2 GJB1 DSG3 PAX2 PAX5 XCL1 RSPO1 MUSK TRIM15 PGAM4 BTC FAM180B AKR7L MS4A4A DUXB SERPINA12 SLC46A3 IGFL3 CD19 IL22RA1 TMEM176A
HCRTR1 GYPB PECAM1 GCKR ITGB1BP2 HLA-DPA1 ASGR2 OR4D9 GYS2 CHRNB2 MPP4 MAS1 LVRN KIAA1755 SLC10A5 GALR2 MRC1 CORO6 ADAMTSL5 GSG1 DEFB124 C1orf146 PARP10 CPB2 FAM229A
PRSS36 OR1D2 LTK ACOT12 PMCH ACKR5 MYZAP SMPX ADRB1 PAPOLB PROZ FCMR XKR3 SPATA22 MROH5 DYNAP PCDHGC5 PLCZ1 FMO2 OTOR TEKTL1 DNAAF19 LOC122526780 CIBAR2 TUBB8B
CIROP KASH5 STING1 ELFN2 AVPR1B MYH7 NPIPB7 TIMD4 SASH3 FER1L6 CFHR3 SIX3 SIX2 RNF17 PLEKHG7 UPK3B SLC6A18 CFAP74 NKAPL LRRD1 TAS2R5 SYCP1 ZNF99 S100G EXOC3L4
RASAL3 SLC9A3 MYH13 SCRT2 ZBTB16 CLDN5 TUBA3D ACTL10 LOC390937 CHADL ANKRD31 CTF1 DNAJB13 NIM1K SCML4 IGFBP1 ERICH3 LCNL1 EXTL1 CLRN1 CXCR2 FNDC9 CABP5 TBC1D28 TBC1D21
RUFY4 TCF21 BOLL ZMYND10 MAGEB17 FCN3 KCNC2 WFIKKN2 DUOX2 GOLGA6A TRADD TPPP2 SCNN1D PRSS33 PHOX2A PGR HSD11B1 CD28 LY6G6D CLUL1 TRIML1 ANKRD53 CDRT15L2 CLEC4D PSKH2
TBXA2R ODF1 ANKFN1 LMOD3 DSC1 CHI3L1 FBXO40 FBXO47 GJC2 MAEL TMEM88 CYP4B1 WFDC11 CLCNKB CCDC166 SNAI2 TGM4 NDST4 CD22 SPDYE2B HIGD1C IGFN1 LIN52 ANKRD2 ANKRD30A
TRPM1 LOXL4 PASD1 CCDC87 APOA1 EPX OXER1 AMER3 GH2 PODN TMEM215 CHAT MMP13 CNTNAP5 KAT2B NYAP1 CCDC159 RC3H1 ETHE1 NAXE RCOR2 LRRC8E ACSS1 ZNF226 COCH
SH2D3A HEATR5A TMSB15C SLC16A2 COPS6 ABCB9 FBXW9 S100A13 P3H4 ERAP1 JADE3 MCPH1 GAL3ST3 LOX PLAA TMEM220 TRMT11 LEFTY1 PIK3IP1 CAPN10 MCOLN1 KCNB2 ARHGAP28 PROM2 PTPRQ
DHX9 FAXDC2 IGFBP7 HIC1 TSHZ2 CRELD2 TPD52L2 STXBP2 ESR1 DGLUCY INO80 LRFN1 OAZ2 SHF UACA LMO2 GSPT2 GPRC5B TDRD12 CASK NUCKS1 BLVRA FIGNL1 CDYL SLC25A3
MRO OPN3 STAU2 SESN3 ZMAT5 ASIC1 TRIM44 SIPA1 FBXO42 MTCL3

Decreased expression (98):
- NLRP10 (NLR family pyrin domain containing 10)
- ABCD4 (ATP binding cassette subfamily D member 4)
- ADM5 (adrenomedullin 5 (putative))
- SCRG1 (stimulator of chondrogenesis 1)
- CPNE8-AS1 (CPNE8 antisense RNA 1)
- CYP3A4 (cytochrome P450 family 3 subfamily A member 4)
- C6orf118 (chromosome 6 open reading frame 118)
- TMEM179 (transmembrane protein 179)
- FAM107A (family with sequence similarity 107 member A)
- IL32 (interleukin 32)
- PDE7B (phosphodiesterase 7B)
- ASCL5 (achaete-scute family bHLH transcription factor 5)
- HAS1 (hyaluronan synthase 1)
- FNDC7 (fibronectin type III domain containing 7)
- LYVE1 (lymphatic vessel endothelial hyaluronan receptor 1)
- SLC25A45 (solute carrier family 25 member 45)
- NKD2 (NKD inhibitor of Wnt signaling pathway 2)
- SCIN (scinderin)
- RBP2 (retinol binding protein 2)
- MADCAM1 (mucosal vascular addressin cell adhesion molecule 1)
- OR56A4 (olfactory receptor family 56 subfamily A member 4)
- NLRC4 (NLR family CARD domain containing 4)
- TSNAXIP1 (translin associated factor X interacting protein 1)
- IHO1 (interactor of HORMAD1 1)
- MISP3 (MISP family member 3)
- CD27 (CD27 molecule)
- EIF2S3B (eukaryotic translation initiation factor 2 subunit gamma B)
- RAB27B (RAB27B, member RAS oncogene family)
- HLA-DOB (major histocompatibility complex, class II, DO beta)
- GARIN6 (golgi associated RAB2 interactor family member 6)
- MAMDC4 (MAM domain containing 4)
- TMEM190 (transmembrane protein 190)
- COMMD3 (COMM domain containing 3)
- H3-7 (H3.7 histone (putative))
- DENND2D (DENN domain containing 2D)
- SYBU (syntabulin)
- ZNF415 (zinc finger protein 415)
- NUDT8 (nudix hydrolase 8)
- WDR62 (WD repeat domain 62)
- PATL1 (PAT1 homolog 1, processing body mRNA decay factor)
- SIAE (sialic acid acetylesterase)
- CAMKMT (calmodulin-lysine N-methyltransferase)
- RHBG (Rh family B glycoprotein)
- TTC33 (tetratricopeptide repeat domain 33)
- ADCY10 (adenylate cyclase 10)
- MOB3C (MOB kinase activator 3C)
- PRPH2 (peripherin 2)
- TPD52 (tumor protein D52)
- GRSF1 (G-rich RNA sequence binding factor 1)
- HPSE2 (heparanase 2 (inactive))
- PDLIM1 (PDZ and LIM domain 1)
- CUL7 (cullin 7)
- MBOAT2 (membrane bound glycerophospholipid O-acyltransferase 2)
- FBXW11 (F-box and WD repeat domain containing 11)
- SEMA3E (semaphorin 3E)
- TPI1 (triosephosphate isomerase 1)
- XPA (XPA, DNA damage recognition and repair factor)
- TMEM184C (transmembrane protein 184C)
- CYP7B1 (cytochrome P450 family 7 subfamily B member 1)
- RAB24 (RAB24, member RAS oncogene family)
- UTP18 (UTP18 small subunit processome component)
- KIAA0586 (KIAA0586)
- LRCH1 (leucine rich repeats and calponin homology domain containing 1)
- PSD3 (pleckstrin and Sec7 domain containing 3)
- MYB (MYB proto-oncogene, transcription factor)
- MINAR1 (membrane integral NOTCH2 associated receptor 1)
- BICD2 (BICD cargo adaptor 2)
- NUP98 (nucleoporin 98 and 96 precursor)
- TOMM70 (translocase of outer mitochondrial membrane 70)
- MANSC4 (MANSC domain containing 4)
- BCL2L2 (BCL2 like 2)
- CD200R1L (CD200 receptor 1 like)
- NLRP2 (NLR family pyrin domain containing 2)
- ARHGAP45 (Rho GTPase activating protein 45)
- CYBRD1 (cytochrome b reductase 1)
- ZNF514 (zinc finger protein 514)
- USP53 (ubiquitin specific peptidase 53)
- RNF139 (ring finger protein 139)
- HIPK3 (homeodomain interacting protein kinase 3)
- KDELR2 (KDEL endoplasmic reticulum protein retention receptor 2)
- LNPEP (leucyl and cystinyl aminopeptidase)
- SLC38A7 (solute carrier family 38 member 7)
- PDSS1 (decaprenyl diphosphate synthase subunit 1)
- COX7B (cytochrome c oxidase subunit 7B)
- PRKRA (protein activator of interferon induced protein kinase EIF2AK2)
- SLC35B1 (solute carrier family 35 member B1)
- LSMEM2 (leucine rich single-pass membrane protein 2)
- DNAJC1 (DnaJ heat shock protein family (Hsp40) member C1)
- MON1B (MON1 vesicular trafficking associated B)
- PHF11 (PHD finger protein 11)
- ERI1 (exoribonuclease 1)
- NDC1 (NDC1 transmembrane nucleoporin)
- CCDC22 (CCC complex scaffolding subunit CCDC22)
- MFHAS1 (multifunctional ROCO family signaling regulator 1)
- ANO4 (anoctamin 4)
- LMTK2 (lemur tail kinase 2)
- NMU (neuromedin U)
- ZNF585A (zinc finger protein 585A)
